Gene list: CPC008 HT29 6H-ncgc00229596-01-10.0
Species: Homo sapiens
Database: Enrichr library LINCS L1000 Chem Pert
Set type: genes differentially expressed after treatment with a drug or compound
Resource: https://clue.io/

Up-regulated or higher (17):
AKIRIN2-AS1, AKR1A1, AKR1C1, ALDH1L1, ALDH7A1, ATP2B4, BABAM1, BLNK, BLOC1S1, CD55, CENPN, CIB2, CRB1, DAP, DSG2, FGA, HESX1

Down-regulated or lower (19):
- ALDOA (aldolase, fructose-bisphosphate A)
- AQP1 (aquaporin 1 (Colton blood group))
- ARHGAP35 (Rho GTPase activating protein 35)
- CASKIN2 (CASK interacting protein 2)
- CLEC1B (C-type lectin domain family 1 member B)
- CTNNAL1 (catenin alpha like 1)
- EDEM1 (ER degradation enhancing alpha-mannosidase like protein 1)
- EN1 (engrailed homeobox 1)
- GOLT1B (golgi transport 1B)
- H2BC8 (H2B clustered histone 8)
- KLHL26 (kelch like family member 26)
- NCK2 (NCK adaptor protein 2)
- NFKBIE (NFKB inhibitor epsilon)
- NR4A2 (nuclear receptor subfamily 4 group A member 2)
- PPIA (peptidylprolyl isomerase A)
- PSMB5 (proteasome 20S subunit beta 5)
- PTMA (prothymosin alpha)
- TCFL5 (transcription factor like 5)
- TCP10L3 (t-complex 10 like 3 (pseudogene))
